# CPC014 SKB 24H-hy-10459-10.0

Organism: Homo sapiens
Source: Enrichr library LINCS L1000 Chem Pert
Set type: genes differentially expressed after treatment with a drug or compound
Resource: https://clue.io/

Up-regulated or higher (90):
ABAT ABCA1 AGER ANK2 APMAP ARIH1 ARIH2 ATAD2 ATP2A3 ATP2B2 ATP5F1D ATP5MJ ATP6V0E1 BTN3A2 C2orf68 C6orf15 C6orf62 CCND2 CD40 CD68 CDC14B CEP104 CHD4 CLCN4 CLCNKB
CLTB CXCR1 DCAF11 DDB2 DERA DIPK2B EDA2R ENPP1 FAM234B FBLN2 FBXO24 FN1 FZD1 HLA-DRA HSPG2 IREB2 ITGA10 ITGA2B ITGB5 ITIH4 KAT6A KAT6B KCNS3 KIR3DL1 KIRREL1
KRTAP2-4 LAMB1 LAMP2 LARP7 LOX LRRC41 LSM14A MBNL1 MEIS3P1 MIS18A MLNR MYO1F NBR1 NOX4 NPAS2 NPR3 NR0B1 NR2F6 NR3C1 ORC1 OTOF PGRMC1 PKLR PPIB PTK2B
RBMS1 RPL12 SERPINA6 STUM TAF1A TEK TGFB2 TSR3 UBOX5 UTP14A WNT7A WSB1 WSB2 XPNPEP2 ZNF329

Down-regulated or lower (82):
HNRNPD ASGR2 FBXO11 EPHB1 CDK9 SCP2 PRLH CEP83 RBM15B EIF5B FCAR APOC4 TCERG1 HHLA1 AP3S2 TUBB6 BIRC3 TPD52L2 ASIC3 ARHGAP25 HSD17B11 CHIC2 GDPD5 EML3 ASAP3
EEF1D CLDN18 CNNM1 BCR UBE2J1 CCDC81 CPNE6 BTBD3 CD47 ATXN7L1 SMC1A NOP14-AS1 BCAT2 DYNC2LI1 CRYGC DUSP22 CRYZ JADE2 ASPH CHRNA6 CEACAM5 LCOR CTNND1 DIAPH1 CD81
SHB TBP DENR CACNB1 CHMP6 ADM ANKRD12 BRCA2 MISP CD58 EPRS1 COPS2 RNMT RRP8 ITPR2 ARL3 CENPC ALDH9A1 HPRT1 HFE TNFRSF21 ADH5 FOXO4 ALMS1 BABAM2
MAIP1 MUC1 CHRNG CREB1 LINC00574 PSMD2 GPR65
